# LJP008 A549 24H-(+)-JQ1-0.37

Organism: Homo sapiens
Source: Enrichr library LINCS L1000 Chem Pert
Set type: genes differentially expressed after treatment with a drug or compound
Resource: https://clue.io/

Up-regulated or higher (31):
ADI1, ADIRF, AKR7A2, AKR7A3, BLNK, CCDC85B, CD9, CEBPA, CIRBP, CSTA, DUSP14, EZR, FZD7, GSTM3, H1-2, H2AC6, H2BC12, H2BC12L, H2BC21, H2BC4, H3C10, IMPDH2, NDRG1, PAPSS1, PTGDS,
RARRES1, RGS13, S100A8, TBX2, TFRC, TRIB2

Down-regulated or lower (61):
- ALDH3A1 (aldehyde dehydrogenase 3 family member A1)
- APOD (apolipoprotein D)
- ARL4C (ARF like GTPase 4C)
- BAMBI (BMP and activin membrane bound inhibitor)
- CCL2 (C-C motif chemokine ligand 2)
- CFLAR (CASP8 and FADD like apoptosis regulator)
- CP (ceruloplasmin)
- CRYZ (crystallin zeta)
- CXCL1 (C-X-C motif chemokine ligand 1)
- CXCL14 (C-X-C motif chemokine ligand 14)
- CXCL5 (C-X-C motif chemokine ligand 5)
- CXCL6 (C-X-C motif chemokine ligand 6)
- CXCL8 (C-X-C motif chemokine ligand 8)
- EDN1 (endothelin 1)
- F2RL1 (F2R like trypsin receptor 1)
- FGB (fibrinogen beta chain)
- GDF15 (growth differentiation factor 15)
- GLRX (glutaredoxin)
- GNG11 (G protein subunit gamma 11)
- GYG2 (glycogenin 2)
- HMGCS1 (3-hydroxy-3-methylglutaryl-CoA synthase 1)
- HMOX1 (heme oxygenase 1)
- HOXB2 (homeobox B2)
- HOXB7 (homeobox B7)
- HTATIP2 (HIV-1 Tat interactive protein 2)
- IGFBP3 (insulin like growth factor binding protein 3)
- IL32 (interleukin 32)
- INHBA (inhibin subunit beta A)
- ITFG1 (integrin alpha FG-GAP repeat containing 1)
- ITM2A (integral membrane protein 2A)
- KEAP1 (kelch like ECH associated protein 1)
- LGR4 (leucine rich repeat containing G protein-coupled receptor 4)
- MFAP2 (microfibril associated protein 2)
- NME4 (NME/NM23 nucleoside diphosphate kinase 4)
- NNMT (nicotinamide N-methyltransferase)
- OLFML3 (olfactomedin like 3)
- PDE4B (phosphodiesterase 4B)
- PDLIM5 (PDZ and LIM domain 5)
- PIP (prolactin induced protein)
- PLOD2 (procollagen-lysine,2-oxoglutarate 5-dioxygenase 2)
- PPARG (peroxisome proliferator activated receptor gamma)
- PRSS23 (serine protease 23)
- PTGS2 (prostaglandin-endoperoxide synthase 2)
- PYCR1 (pyrroline-5-carboxylate reductase 1)
- RAP1GAP (RAP1 GTPase activating protein)
- RGS2 (regulator of G protein signaling 2)
- SEZ6L2 (seizure related 6 homolog like 2)
- SLC4A4 (solute carrier family 4 member 4)
- SNAP25 (synaptosome associated protein 25)
- ST3GAL5 (ST3 beta-galactoside alpha-2,3-sialyltransferase 5)
- STEAP1 (STEAP family member 1)
- TCIM (transcriptional and immune response regulator)
- TFPI (tissue factor pathway inhibitor)
- TFPI2 (tissue factor pathway inhibitor 2)
- TM4SF1 (transmembrane 4 L six family member 1)
- TNIP1 (TNFAIP3 interacting protein 1)
- TPM1 (tropomyosin 1)
- VAV3 (vav guanine nucleotide exchange factor 3)
- VCAM1 (vascular cell adhesion molecule 1)
- VCAN (versican)
- VPS28 (VPS28 subunit of ESCRT-I)
